Organism: Homo sapiens
Source: Enrichr library LINCS L1000 Chem Pert
Set type: genes differentially expressed after treatment with a drug or compound
Resource: https://clue.io/

Up-regulated or higher (88):
BSPRY ALOX5AP PRAF2 KRT4 ATG12 AKAP9 CGGBP1 AMZ2 ERLIN1 CES1P1 CEP97 KCND3 ACO2 OR2W1 ITPK1 TADA3 POLD4 EP300 CLN3 VIPAS39 RRS1 ANKRD12 NR0B2 HADHA KIF1B
ABAT CDK16 NOC2L CASKIN2 RNF34 HSPH1 ITGB3 NREP RPAP1 NR0B1 OGFOD2 B3GALT1 GRIN1 CD81 ATF7IP2 PTK2B GPATCH1 DICER1 CAPRIN1 IL16 IL17RC INPP5D VAMP2 ATF5 CHD5
C6orf62 GFAP ITGA10 PMM2 CA4 DDX3X ADAM23 MELK ANK2 TNK2 CRY2 ADGRB2 ERGIC3 PMAIP1 CTF1 INVS ABCA1 ALDOB SYNGR3 SNHG20 CRB1 KIR3DL3 FBXO9 AFF1 METTL4
FKBP1A IGHM APEH DYNLT3 NRSN2 FAM234B APOB BNC2 LAX1 ATP6V1C1 JAK3 CDHR1 BMP8A

Down-regulated or lower (56):
- NUP188 (nucleoporin 188)
- RSU1 (Ras suppressor protein 1)
- EIF4G3 (eukaryotic translation initiation factor 4 gamma 3)
- IGF2BP2 (insulin like growth factor 2 mRNA binding protein 2)
- ASAP2 (ArfGAP with SH3 domain, ankyrin repeat and PH domain 2)
- MAPKAPK2 (MAPK activated protein kinase 2)
- AKT1 (AKT serine/threonine kinase 1)
- RGS5 (regulator of G protein signaling 5)
- RECK (reversion inducing cysteine rich protein with kazal motifs)
- CDKL3 (cyclin dependent kinase like 3)
- CACNG5 (calcium voltage-gated channel auxiliary subunit gamma 5)
- SIKE1 (suppressor of IKBKE 1)
- CACNG4 (calcium voltage-gated channel auxiliary subunit gamma 4)
- DNAH6 (dynein axonemal heavy chain 6)
- AKR1C3 (aldo-keto reductase family 1 member C3)
- CDC25A (cell division cycle 25A)
- AMACR (alpha-methylacyl-CoA racemase)
- PLP1 (proteolipid protein 1)
- CNPPD1 (cyclin Pas1/PHO80 domain containing 1)
- NUS1P3 (NUS1 pseudogene 3)
- SPAG7 (sperm associated antigen 7)
- ETHE1 (ETHE1 persulfide dioxygenase)
- SSTR3 (somatostatin receptor 3)
- ATF4 (activating transcription factor 4)
- SOX11 (SRY-box transcription factor 11)
- ZNF862 (zinc finger protein 862)
- ARID5B (AT-rich interaction domain 5B)
- SLC22A1 (solute carrier family 22 member 1)
- PSMD9 (proteasome 26S subunit, non-ATPase 9)
- ATP6V1D (ATPase H+ transporting V1 subunit D)
- FBLN2 (fibulin 2)
- ZNF91 (zinc finger protein 91)
- GMNN (geminin DNA replication inhibitor)
- PPIA (peptidylprolyl isomerase A)
- B9D2 (B9 domain containing 2)
- CDKN2D (cyclin dependent kinase inhibitor 2D)
- ADSL (adenylosuccinate lyase)
- GH1 (growth hormone 1)
- CALY (calcyon neuron specific vesicular protein)
- JPT2 (Jupiter microtubule associated homolog 2)
- NOP14-AS1 (NOP14 antisense RNA 1)
- PPFIBP2 (PPFIB scaffold protein 2)
- PLXNA1 (plexin A1)
- STAMBP (STAM binding protein)
- ATP6V0A1 (ATPase H+ transporting V0 subunit a1)
- CLCN7 (Cl-/H+ antiporter 7)
- FAIM (Fas apoptotic inhibitory molecule)
- XBP1 (X-box binding protein 1)
- ATP2B1 (ATPase plasma membrane Ca2+ transporting 1)
- DHRS7 (dehydrogenase/reductase 7)
- TP53BP1 (tumor protein p53 binding protein 1)
- GADD45B (growth arrest and DNA damage inducible beta)
- CCDC59 (coiled-coil domain containing 59)
- ATXN2L (ataxin 2 like)
- ADO (2-aminoethanethiol dioxygenase)
- ATF7IP (activating transcription factor 7 interacting protein)

Gene set: CPC005 HA1E 24H-ca-074-me-10.0
